Organism: Homo sapiens
Source: Enrichr library LINCS L1000 Chem Pert
Set type: genes differentially expressed after treatment with a drug or compound
Resource: https://clue.io/

Up-regulated or higher (33):
- MAN1A1 (mannosidase alpha class 1A member 1)
- CCNG2 (cyclin G2)
- ERBB3 (erb-b2 receptor tyrosine kinase 3)
- CDKN1C (cyclin dependent kinase inhibitor 1C)
- LMO4 (LIM domain only 4)
- KLHL24 (kelch like family member 24)
- HSD17B11 (hydroxysteroid 17-beta dehydrogenase 11)
- SEMA3C (semaphorin 3C)
- PCMTD2 (protein-L-isoaspartate (D-aspartate) O-methyltransferase domain containing 2)
- CLPX (caseinolytic mitochondrial matrix peptidase chaperone subunit X)
- CYP1A1 (cytochrome P450 family 1 subfamily A member 1)
- APOD (apolipoprotein D)
- ZMYND8 (zinc finger MYND-type containing 8)
- CHIC2 (cysteine rich hydrophobic domain 2)
- MT1M (metallothionein 1M)
- TNFSF10 (TNF superfamily member 10)
- SCYL3 (SCY1 like pseudokinase 3)
- PXDN (peroxidasin)
- ARHGAP32 (Rho GTPase activating protein 32)
- GRB7 (growth factor receptor bound protein 7)
- PLA2G2A (phospholipase A2 group IIA)
- TSC22D3 (TSC22 domain family member 3)
- FOXO1 (forkhead box O1)
- HMOX1 (heme oxygenase 1)
- SLC38A1 (solute carrier family 38 member 1)
- PIK3IP1 (phosphoinositide-3-kinase interacting protein 1)
- IGFBP2 (insulin like growth factor binding protein 2)
- MAPKAPK5 (MAPK activated protein kinase 5)
- CELF2 (CUGBP Elav-like family member 2)
- TGFBR3 (transforming growth factor beta receptor 3)
- CD9 (CD9 molecule)
- SESN1 (sestrin 1)
- HBP1 (HMG-box transcription factor 1)

Down-regulated or lower (42):
ADM, AKAP12, CCN1, CD24, CEACAM6, CXCL8, DKK1, DLC1, DNAJB1, DUSP4, F3, FABP7, FGFBP1, FOSL1, G0S2, GBP1, GPRC5A, GRIA2, GSTA1, IFITM3, KRT19, LTF, MALL, MAT2A, MUC5B,
MYC, NRN1, PEG3, PODXL, PPIF, PTTG1, RRS1, SERPINB2, SERPINB5, SFN, SLC4A4, TECR, TGFA, TLR4, TUBB3, TUBB4B, ZDHHC6

Gene list: LJP006 BT20 3H-GSK-2126458-3.33
